Set: Gallic acid (hydrate)_RKO
Species: Homo sapiens
Database: Harmonizome dataset Tahoe Therapeutics Tahoe 100M Perturbation Atlas
Description: Gallic acid (hydrate) perturbation in RKO cell line (Tahoe Therapeutics)
Set type: drug perturbation
Association: gene-drug perturbation associations by differential expression of gene following drug perturbation
Measurement: gene expression by RNA-seq

Increased expression (100):
- SEMA3A (semaphorin 3A)
- MT2A (metallothionein 2A)
- ZNF438 (zinc finger protein 438)
- HSP90AB1 (heat shock protein 90 alpha family class B member 1)
- FRMD6 (FERM domain containing 6)
- NAV3 (neuron navigator 3)
- RPS6 (ribosomal protein S6)
- HSP90AA1 (heat shock protein 90 alpha family class A member 1)
- FLNB (filamin B)
- ARHGAP22 (Rho GTPase activating protein 22)
- IMMP2L (inner mitochondrial membrane peptidase subunit 2)
- HDAC9 (histone deacetylase 9)
- FRMD4A (FERM domain containing 4A)
- HMGA2 (high mobility group AT-hook 2)
- GBE1 (1,4-alpha-glucan branching enzyme 1)
- DLC1 (DLC1 Rho GTPase activating protein)
- PBX3 (PBX homeobox 3)
- UAP1 (UDP-N-acetylglucosamine pyrophosphorylase 1)
- NAV2 (neuron navigator 2)
- ASPH (aspartate beta-hydroxylase)
- EXT1 (exostosin glycosyltransferase 1)
- RPS12 (ribosomal protein S12)
- RPS8 (ribosomal protein S8)
- HSPD1 (heat shock protein family D (Hsp60) member 1)
- RPL23 (ribosomal protein L23)
- ENO1 (enolase 1)
- RAD51B (RAD51 paralog B)
- SERPINE1 (serpin family E member 1)
- HNRNPA2B1 (heterogeneous nuclear ribonucleoprotein A2/B1)
- BNC2 (basonuclin zinc finger protein 2)
- SET (SET nuclear proto-oncogene)
- RPS3 (ribosomal protein S3)
- DGKI (diacylglycerol kinase iota)
- RPL35A (ribosomal protein L35a)
- RPL37A (ribosomal protein L37a)
- NPM1 (nucleophosmin 1)
- IFI16 (interferon gamma inducible protein 16)
- EEF2 (eukaryotic translation elongation factor 2)
- MAPKAP1 (MAPK associated protein 1)
- RPL7 (ribosomal protein L7)
- MCL1 (MCL1 apoptosis regulator, BCL2 family member)
- NABP1 (nucleic acid binding protein 1)
- SLC38A2 (solute carrier family 38 member 2)
- PABPC1 (poly(A) binding protein cytoplasmic 1)
- ASAP1 (ArfGAP with SH3 domain, ankyrin repeat and PH domain 1)
- EXOC4 (exocyst complex component 4)
- FHIT (fragile histidine triad diadenosine triphosphatase)
- AKAP12 (A-kinase anchoring protein 12)
- RPL12 (ribosomal protein L12)
- MMAB (metabolism of cobalamin associated B)
- DNAJC5 (DnaJ heat shock protein family (Hsp40) member C5)
- PTMA (prothymosin alpha)
- SAMD4A (sterile alpha motif domain containing 4A)
- RPS17 (ribosomal protein S17)
- RPLP1 (ribosomal protein lateral stalk subunit P1)
- TPM4 (tropomyosin 4)
- RPL7A (ribosomal protein L7a)
- SRRM2 (serine/arginine repetitive matrix 2)
- RPLP2 (ribosomal protein lateral stalk subunit P2)
- SUPT3H (SPT3 homolog, SAGA and STAGA complex component)
- PHC2 (polyhomeotic homolog 2)
- LPP (LIM domain containing preferred translocation partner in lipoma)
- HSP90B1 (heat shock protein 90 beta family member 1)
- ANK2 (ankyrin 2)
- ADAMTS6 (ADAM metallopeptidase with thrombospondin type 1 motif 6)
- PTPRG (protein tyrosine phosphatase receptor type G)
- TPT1 (tumor protein, translationally-controlled 1)
- RPL26 (ribosomal protein L26)
- RPS19 (ribosomal protein S19)
- ZSWIM6 (zinc finger SWIM-type containing 6)
- MACF1 (microtubule actin crosslinking factor 1)
- RPL9 (ribosomal protein L9)
- TMSB10 (thymosin beta 10)
- HSPA9 (heat shock protein family A (Hsp70) member 9)
- RPL35 (ribosomal protein L35)
- MTAP (methylthioadenosine phosphorylase)
- ZBTB20 (zinc finger and BTB domain containing 20)
- NAP1L1 (nucleosome assembly protein 1 like 1)
- PDIA3 (protein disulfide isomerase family A member 3)
- RPL5 (ribosomal protein L5)
- ALCAM (activated leukocyte cell adhesion molecule)
- FTL (ferritin light chain)
- PGK1 (phosphoglycerate kinase 1)
- PKM (pyruvate kinase M1/2)
- RPL11 (ribosomal protein L11)
- EIF4G3 (eukaryotic translation initiation factor 4 gamma 3)
- DENND1A (DENN domain containing 1A)
- RPS25 (ribosomal protein S25)
- RPL30 (ribosomal protein L30)
- ITPR2 (inositol 1,4,5-trisphosphate receptor type 2)
- TTR (transthyretin)
- RPS27A (ribosomal protein S27a)
- KRR1 (KRR1 small subunit processome component)
- RPL17-C18orf32 (RPL17-C18orf32 readthrough)
- RPS13 (ribosomal protein S13)
- RPL31 (ribosomal protein L31)
- AGAP1 (ArfGAP with GTPase domain, ankyrin repeat and PH domain 1)
- RPLP0 (ribosomal protein lateral stalk subunit P0)
- HNRNPU (heterogeneous nuclear ribonucleoprotein U)
- RACK1 (receptor for activated C kinase 1)

Decreased expression (100):
UBR5, ACTG1, HSPA5, NUP58, KDM3A, RAD21, USP3, SPRED2, NAMPT, ZFAND3, BHLHE40, RBM39, POLR2A, PPP2R2A, BTAF1, MIS18BP1, RNF19A, POU2F1, TSC22D2, MARCHF6, CDK17, ARL6IP1, CAMTA1, ERO1A, PHIP,
FOXJ3, WDR45B, RLF, G2E3, BRWD3, FUBP3, FOXO3, TEX10, NIPBL, PSME4, YAF2, HIF1A, NFKBIZ, RHEB, LCORL, ECT2, CNOT2, IARS1, AGO2, MAP3K2, LATS2, MON2, TNFRSF10B, RBM33, PUM2,
PPP2R5E, ADAM9, ADAM17, CCNL1, ZNF654, ABI1, AFF4, TNFRSF10D, B4GALT5, OLA1, WAC, PRKRIP1, RYBP, GLIPR1, TNKS, CHIC2, NEK7, USP15, MED13, RAB3GAP1, CNOT4, ATP13A3, RNF145, ARID2, PPP6R3,
NCOR1, OGA, YTHDC1, ZFAND6, NUP54, SPAG9, RTN4, MTF2, CAPZA1, PCNX1, RAB14, PIAS1, UBR4, TXNRD1, SEC24A, PIK3C2A, FRS2, TRPC4AP, CEP95, STAU1, CHD1, PPP2CA, UBA6, STRN3, CUL3
